Organism: Homo sapiens
Source: Harmonizome dataset DeepCoverMOA Drug Mechanisms of Action
Set type: drug perturbation
Association: gene-small molecule associations by differential expression of gene following small molecule perturbation
Measurement: protein expression by mass spectrometry

High expression (100):
- KMT2B (lysine methyltransferase 2B)
- INO80D (INO80 complex subunit D)
- HSPA1L (heat shock protein family A (Hsp70) member 1 like)
- PLIN2 (perilipin 2)
- ANKRD36C (ankyrin repeat domain 36C)
- BTBD3 (BTB domain containing 3)
- SCLT1 (sodium channel and clathrin linker 1)
- ABHD2 (abhydrolase domain containing 2, acylglycerol lipase)
- PRELID3B (PRELI domain containing 3B)
- BORCS5 (BLOC-1 related complex subunit 5)
- PIP (prolactin induced protein)
- TNFRSF12A (TNF receptor superfamily member 12A)
- RELT (RELT TNF receptor)
- CYBA (cytochrome b-245 alpha chain)
- TTC9 (tetratricopeptide repeat domain 9)
- HOXB9 (homeobox B9)
- FMNL1 (formin like 1)
- EIF4EBP2 (eukaryotic translation initiation factor 4E binding protein 2)
- DHRS3 (dehydrogenase/reductase 3)
- MYO7B (myosin VIIB)
- ADCY10 (adenylate cyclase 10)
- ZBTB4 (zinc finger and BTB domain containing 4)
- SMAD3 (SMAD family member 3)
- SLC25A28 (solute carrier family 25 member 28)
- INHBA (inhibin subunit beta A)
- NRP1 (neuropilin 1)
- C6orf141 (chromosome 6 open reading frame 141)
- ELAPOR2 (endosome-lysosome associated apoptosis and autophagy regulator family member 2)
- BAHCC1 (BAH domain and coiled-coil containing 1)
- APOBEC3G (apolipoprotein B mRNA editing enzyme catalytic subunit 3G)
- ZNF675 (zinc finger protein 675)
- NABP1 (nucleic acid binding protein 1)
- IL13RA1 (interleukin 13 receptor subunit alpha 1)
- UPP1 (uridine phosphorylase 1)
- SIKE1 (suppressor of IKBKE 1)
- KMT2C (lysine methyltransferase 2C)
- WWC3 (WWC family member 3)
- ANKRD20A4P (ankyrin repeat domain 20 family member A4, pseudogene)
- NGFR (nerve growth factor receptor)
- LSM10 (LSM10, U7 small nuclear RNA associated)
- KLK7 (kallikrein related peptidase 7)
- MIB2 (MIB E3 ubiquitin protein ligase 2)
- PTGES (prostaglandin E synthase)
- GATA6 (GATA binding protein 6)
- TTLL4 (tubulin tyrosine ligase like 4)
- MYH3 (myosin heavy chain 3)
- BDH2 (3-hydroxybutyrate dehydrogenase 2)
- MT2A (metallothionein 2A)
- DOP1A (DOP1 leucine zipper like protein A)
- NIBAN1 (niban apoptosis regulator 1)
- AEN (apoptosis enhancing nuclease)
- LTBP3 (latent transforming growth factor beta binding protein 3)
- SLC25A26 (solute carrier family 25 member 26)
- ITGA7 (integrin subunit alpha 7)
- PLEKHG6 (pleckstrin homology and RhoGEF domain containing G6)
- ABHD5 (abhydrolase domain containing 5, lysophosphatidic acid acyltransferase)
- SLC43A2 (solute carrier family 43 member 2)
- TIGD2 (tigger transposable element derived 2)
- TRIM62 (tripartite motif containing 62)
- PTPRB (protein tyrosine phosphatase receptor type B)
- ALAS1 (5'-aminolevulinate synthase 1)
- IFRD1 (interferon related developmental regulator 1)
- DROSHA (drosha ribonuclease III)
- SLC35F6 (solute carrier family 35 member F6)
- IGFBP6 (insulin like growth factor binding protein 6)
- PFKFB1 (6-phosphofructo-2-kinase/fructose-2,6-biphosphatase 1)
- FAM110C (family with sequence similarity 110 member C)
- MIDN (midnolin)
- ZNF280B (zinc finger protein 280B)
- PACC1 (proton activated chloride channel 1)
- MYBPC1 (myosin binding protein C1)
- CORO2B (coronin 2B)
- GATC (glutamyl-tRNA amidotransferase subunit C)
- SNTB1 (syntrophin beta 1)
- CABLES2 (Cdk5 and Abl enzyme substrate 2)
- KLHDC10 (kelch domain containing 10)
- PNPLA2 (patatin like domain 2, triacylglycerol lipase)
- CYP4V2 (cytochrome P450 family 4 subfamily V member 2)
- THSD4 (thrombospondin type 1 domain containing 4)
- TBC1D16 (TBC1 domain family member 16)
- TRIB3 (tribbles pseudokinase 3)
- TOX2 (TOX high mobility group box family member 2)
- CEP70 (centrosomal protein 70)
- HPS1 (HPS1 biogenesis of lysosomal organelles complex 3 subunit 1)
- HERC3 (HECT and RLD domain containing E3 ubiquitin protein ligase 3)
- WSB1 (WD repeat and SOCS box containing 1)
- MT1E (metallothionein 1E)
- ZMAT3 (zinc finger matrin-type 3)
- TSPAN3 (tetraspanin 3)
- RNF6 (ring finger protein 6)
- CALB2 (calbindin 2)
- GDF15 (growth differentiation factor 15)
- SERAC1 (serine active site containing 1)
- IQCE (IQ motif containing E)
- LIN37 (lin-37 DREAM MuvB core complex component)
- FCHSD2 (FCH and double SH3 domains 2)
- OSBPL7 (oxysterol binding protein like 7)
- CPLANE1 (ciliogenesis and planar polarity effector complex subunit 1)
- MPV17L2 (MPV17 mitochondrial inner membrane protein like 2)
- FLNB (filamin B)

Low expression (100):
TOR1B, GGT7, POMGNT2, UNC93B1, STBD1, SLC29A2, NUP210, PROS1, PPTC7, ANKLE2, TMEM175, PTDSS2, NCEH1, NPC1, TOR3A, PON2, LAMA2, FGFBP1, ZG16B, ADPGK, INPP5E, SORT1, PRSS23, B3GALNT2, MYZAP,
RNF145, MXRA7, ZNF100, DGKE, CELSR1, MAST3, LIPT1, WLS, PES1, TOR2A, KLHL21, ZDHHC3, NDFIP2, PLXNB1, TOMM20, DUSP22, TENT5A, PSEN2, TXN2, SLC27A3, LYRM1, TTLL7, LYPLA2, B3GNT3, ERLIN1,
MLEC, PWWP3B, CLASRP, IFITM3, PRKD3, VSIG10, HSPA13, UBE2J2, RTN4RL2, TMEM62, IL17RB, MSX1, PLEKHH2, SMPD1, GHDC, MRAS, ALG12, PLA2G12A, RAB28, NHLRC3, TROAP, FAM110A, TCEA2, LMBRD1, SP100,
RAB40C, CCDC102A, UBXN8, SLC1A3, HMGCR, SLC17A5, ELK1, KCTD17, DKK1, GCH1, PRSS8, TGFB1, WBP2, KITLG, SOX4, PTMA, ZRANB1, ATP6V0A1, MDP1, SERINC5, HRAS, GALNT4, SLC10A4, SP4, TCTN3

Set: R121919
Link: https://pubchem.ncbi.nlm.nih.gov/compound/9821250
